Timolol-900 mg/kg in Water-Rat-Heart-5d
Rattus norvegicus, Enrichr library DrugMatrix

Set type: genes differentially expressed in rat or human cells and tissues after a compound
Resource: https://ntp.niehs.nih.gov/drugmatrix/

Up-regulated or higher (309):
Mybpc3, Selenop, Nol3, Htra3, Cryab, Cyp4b1, Sod1, Serf2, Apbb2, Plaat3, Atp5mc3, Rps11, Lamp2, Hspe1, RGD1561639, Atp6v1f, Bhlhe41, Kmt5a, Ccdc47, Atp5mf, Aldh3a2, Cd36, Rpl6, Gpnmb, Bfar,
Ptp4a3, Emc2, Tubb4b, Fmc1, Rpsa, Ciapin1, Cyp2e1, Efr3a, Dync1i2, Pyroxd2, Pnpla2, Micos10, Cox7b, Mypn, Urod, Rps8, Tmem82, C1qbp, Coq10a, Nnt, Chchd3, Apoe, Commd8, Eif3h, Arl1,
Napa, Egln1, Rnasek, Acot13, Mrps27, Cox6a2, Mrps23, Hadh, Acss2, Snrnp27, Eci3, Sert1, Kansl2, Alkbh3, Ppfibp1, Ctsd, Ndufa3, Ankmy2, Glul, Cd63, Stx7, Btf3, Rpl32, Ckm, Pxmp4,
Ugp2, Stard7, Rpl10, Dnaaf9, Dst, Gpihbp1, Pdia3, Mlip, Ddc, Psmd6, Tsen34, Atp5mc1, Cipc, Rad23b, Rpl39, Dstn, Ca14, Hddc3, Pfdn5, Lgalsl, Npm1, Ube2j2, Thap3, Mrpl43, Etfb,
Mgp, Ciao2b, Fam162a, Gspt1, Lamtor2, Tpd52l1, Mier1, Coprs, Pbld1, Use1, Tfam, Ndufaf8, Cox18, Gpcpd1, Sult1a1, Acaa2, Esd, Rnase4, Trnt1, Rack1, Crat, Fundc1, Ppargc1a, Pdk4, Kgd4,
Arl8b, Hadhb, Acox1, Acsl1, Acat1, Elp2, Tmem134, Prdx2, Gypc, Arl2bp, Rab29, Aqp7, Swi5, Slc25a4, Rbbp6, Hnrnpa1, Plpbp, Pkig, Ptgds, Plbd1, Fuom, Trim72, Tns1, Mrpl15, Psma1,
Canx, Fcf1, Card19, Dmac1, Ptgr1, Ndufb7, Rangrf, Rab5if, Tmem126a, Arid2, Hcfc1r1, Phb2, Vegfa, Ppp2ca, Ndufa5, Khdc4, Nsmaf, Trappc13, C20h6orf136, Cmbl, Rps6, Clpx, Btbd1, Plin3, Atp5mc2,
Mtx2, Lrpprc, Vdac3, Pxmp2, LOC100125365, Mfn2, Acadl, Atp6v0b, Cox14, Pfdn2, Ldaf1, Myl3, Atp1b1, Tomm22, Rps5, Slc4a1ap, Dcn, Sf3b2, Rrp7a, Lcn2, Eef1b2, Decr1, Dusp2, Bsg, Mrpl28,
Atp5po, Hnrnpm, Optn, Tmem256, Btbd10, Tmem65, Vamp5, Pacc1, Herpud1, Rhot1, Mdh2, Sec11c, RGD1564906, Mylk3, Sln, Retsat, Sorbs1, Ndufb11, Pts, Bzw2, Dhrs7c, Ybx3, Cxxc5, Uqcrh, Gmpr,
Zfand6, Cisd1, Nr1d2, Ubl3, Tmem147, Klf9, Cstb, Adsl, Slc25a20, Atp5f1c, Lsm14a, Higd2a, Arl6ip5, Rps3a, Plcd3, Ptpn11, Mpc1, Sox18, Clns1a, Prodh1, Rps17, Ube2b, Cmc1, Nudt7, Sesn1,
Psmc2, Afg3l2, Cisd3, Ssr2, Penk, Atp5f1a, Eif3g, Mat2b, Ivns1abp, Ptgr2, Acadvl, Amfr, Plekhf1, Trim63, Cpt1b, Chordc1, Cpt1a, Araf, Adprhl1, Bpnt1, Msrb1, Timm17a, Suclg1, Vdac2, Ivd,
Tnni3, Slco2b1, Psenen, Gatad2b, Park7, Mrpl30, Ctla2a, Cox8b, Mrpl21, Ctsf, Mcrip2, Auh, Stmp1, Dlat, Timm10, Rpl12, Mrps35, Casq2, Mcee, Aldh6a1, Gabarap, Osbp, Hspa4, Rpl21, Psmd4,
Rps15, Pcbp1, Cidea, RGD1561181, Klc1, Mrpl41, Anapc11, Ephx2, Rpl10a

Down-regulated or lower (291):
Abcc1, Abra, Acadm, Acads, Acta1, Acta2, Adamts1, Adora3, Agrn, Akr1a1, Akr1b1, Akt1, Akt2, Alas1, Alas2, Alpk3, Anp32e, Anxa1, Apln, Apoo, Arap1, Arf4, Arhgap21, Atf3, Atp2b1,
Atp5pb, Bckdhb, Bckdk, Bmal1, Bnip2, Brd4, Btg2, Cacna2d1, Calm2, Calm3, Cav1, Cavin1, Cavin3, Ccdc80, Ccl2, Ccn2, Ccng1, Cd1d1, Cd74, Cdc42, Cdh13, Cdkn1a, Cebpd, Cfl1, Chmp5,
Chst10, Ckap5, Clu, Cnn3, Coa5, Col4a1, Col5a1, Col5a3, Col6a1, Col6a3, Cops9, Cox10, Cpd, Cs, Csde1, Csrp1, Csrp3, Ctbp1, Dars1, Depp1, Dhrs11, Dkk3, Doc2g, Dot1l, Dpp7,
Dsp, Dusp8, Dyrk2, Eef2, Egln3, Ehd4, Eif4a1, Eln, Enc1, Esam, Ets1, Fam111a, Fat1, Fgl2, Fhl1, Fhl2, Fkbp1a, Flna, Fos, Fth1, G0s2, Gadd45a, Gask1b, Gda, Gfpt2,
Gja1, Glod5, Golga7, Gpbp1, Gpc1, Guk1, H1f0, Hacd1, Hk1, Hmga2, Hmox1, Hopx, Hrc, Hspa5, Hspb6, Hspb7, Hspb8, Htra1, Ibsp, Ifrd1, Igfbp5, Il2rg, Immt, Inha, Inhbe,
Inpp5a, Ipo7, Irf2bpl, Irf7, Irf9, Jun, Jup, Kcna2, Kiaa1191, Klf4, Klhl41, Kmt2b, Lama4, Ldha, Ldhal1, Lgals3bp, Lhfpl6, Lix1l, Lmcd1, LOC100910973, LOC120102456, LOC685548, LOC690109, Ltap1, Ltbp4,
Macrod1, Mdh1, Mgat3, Mmp15, Mrpl16, Mrpl42, Mrps16, Mrps30, Msmo1, Myadm, Myh9, Nap1l4, Ndfip1, Ndrg4, Ndufb10, Ndufb5, Ndufb8, Ndufs6, Ndufs7, Ndufv2, Nedd4, Niban2, Nid2, Nlgn2, Nptxr,
Nrep, Nsa2, Obscn, Osbpl9, Pabir1, Palm2akap2, Pcolce, Pcsk6, Pdlim1, Pdlim3, Pdlim4, Pgap6, Pgk1, Pgm5, Phlda1, Phldb1, Phospho1, Pi4ka, Pitpnb, Pkdcc, Plat, Plcg1, Plec, Plk2, Plxnb1,
Pmpca, Pnrc1, Popdc2, Postn, Ppif, Ppp1r18, Ppp1r3c, Prkra, Prph, Psma6, Psmd11, Psmd2, Puf60, Pum2, Qki, Rac1, Raly, Ranbp9, Rbbp7, Reck, Retreg1, Rfx7, Rgs2, Rhoc, Rnh1,
Rpl23, Rpl29, Rps19, Rrad, Rsad2, Rtl8a, Rtn1, Samd9, Scn1b, Sdcbp, Sdhb, Selenow, Septin9, Sh3bgr, Shank3, Shisa5, Slc25a3, Slc4a3, Smad5, Smim3, Smpd1, Snw1, Snx3, Sparc, Spink8,
Sptbn1, Ssbp2, Stat3, Stmn1, Tacr1, Tagln2, Tcea3, Tfrc, Tgm2, Tln1, Tmcc2, Tmed2, Tmem14c, Tmem38a, Tnfrsf12a, Tnfsf12, Tpm1, Tpm4, Tppp3, Tpt1, Trim28, Trim35, Tsc22d1, Tspan3, Ttn,
Tuba1b, Tubb5, Txnip, Ube2l6, Ucp2, Uqcrc2, Usf2, Usp18, Vegfb, Vim, Wsb2, Xirp1, Ybx1, Ywhah, Zeb1, Zfp36
